Organism: Homo sapiens
Source: Enrichr library LINCS L1000 Chem Pert
Set type: genes differentially expressed after treatment with a drug or compound
Resource: https://clue.io/

Up-regulated or higher (93):
- ABCC3 (ATP binding cassette subfamily C member 3)
- ABR (ABR activator of RhoGEF and GTPase)
- ADRB3 (adrenoceptor beta 3)
- AK2 (adenylate kinase 2)
- ALDH4A1 (aldehyde dehydrogenase 4 family member A1)
- ALPL (alkaline phosphatase, biomineralization associated)
- AMOT (angiomotin)
- ANGPT2 (angiopoietin 2)
- ANK1 (ankyrin 1)
- ANK2 (ankyrin 2)
- APOC4 (apolipoprotein C4)
- ARHGAP33 (Rho GTPase activating protein 33)
- ASGR2 (asialoglycoprotein receptor 2)
- ASMTL (acetylserotonin O-methyltransferase like)
- ATXN10 (ataxin 10)
- BIRC2 (baculoviral IAP repeat containing 2)
- BOP1 (BOP1 ribosomal biogenesis factor)
- BRCA2 (BRCA2 DNA repair associated)
- C5 (complement C5)
- CA3 (carbonic anhydrase 3)
- CACYBP (calcyclin binding protein)
- CAPN10 (calpain 10)
- CAPN9 (calpain 9)
- CASP10 (caspase 10)
- CASP6 (caspase 6)
- CCDC25 (coiled-coil domain containing 25)
- CCNF (cyclin F)
- CD3E (CD3 epsilon subunit of T-cell receptor complex)
- CD4 (CD4 molecule)
- CD40 (CD40 molecule)
- CDC14A (cell division cycle 14A)
- CDC14B (cell division cycle 14B)
- CDKN1C (cyclin dependent kinase inhibitor 1C)
- CDV3 (CDV3 homolog)
- CHRNG (cholinergic receptor nicotinic gamma subunit)
- CHUK (component of inhibitor of nuclear factor kappa B kinase complex)
- CIB2 (calcium and integrin binding family member 2)
- CLN8 (CLN8 transmembrane ER and ERGIC protein)
- COQ8A (coenzyme Q8A)
- CREB1 (cAMP responsive element binding protein 1)
- CREBZF (CREB/ATF bZIP transcription factor)
- CYLD (CYLD lysine 63 deubiquitinase)
- DCAF11 (DDB1 and CUL4 associated factor 11)
- DENND4B (DENN domain containing 4B)
- DIAPH1 (diaphanous related formin 1)
- DNAJC2 (DnaJ heat shock protein family (Hsp40) member C2)
- DNAJC6 (DnaJ heat shock protein family (Hsp40) member C6)
- DOCK9 (dedicator of cytokinesis 9)
- DRD1 (dopamine receptor D1)
- DSG2 (desmoglein 2)
- EPAS1 (endothelial PAS domain protein 1)
- ERBB3 (erb-b2 receptor tyrosine kinase 3)
- FEZ2 (fasciculation and elongation protein zeta 2)
- GATD3 (glutamine amidotransferase class 1 domain containing 3)
- GHRHR (growth hormone releasing hormone receptor)
- HAO1 (hydroxyacid oxidase 1)
- HBB (hemoglobin subunit beta)
- HDC (histidine decarboxylase)
- HIGD1B (HIG1 hypoxia inducible domain family member 1B)
- HOOK2 (hook microtubule tethering protein 2)
- HOXB8 (homeobox B8)
- IGHM (immunoglobulin heavy constant mu)
- IL6ST (interleukin 6 cytokine family signal transducer)
- ITGB3 (integrin subunit beta 3)
- ITPR3 (inositol 1,4,5-trisphosphate receptor type 3)
- JPT2 (Jupiter microtubule associated homolog 2)
- LDAH (lipid droplet associated hydrolase)
- LINC00574 (long independently transcribed non-coding RNA 574)
- MELK (maternal embryonic leucine zipper kinase)
- NMT1 (N-myristoyltransferase 1)
- NOTCH1 (notch receptor 1)
- NR2F6 (nuclear receptor subfamily 2 group F member 6)
- OPCML (opioid binding protein/cell adhesion molecule like)
- OXA1L (OXA1L mitochondrial inner membrane insertase)
- PCNA (proliferating cell nuclear antigen)
- PDE4DIP (phosphodiesterase 4D interacting protein)
- PLSCR4 (phospholipid scramblase 4)
- PLXNA1 (plexin A1)
- PMPCA (peptidase, mitochondrial processing subunit alpha)
- PNLIPRP2 (pancreatic lipase related protein 2 (gene/pseudogene))
- PRKAR1B (protein kinase cAMP-dependent type I regulatory subunit beta)
- PTK2B (protein tyrosine kinase 2 beta)
- PTMA (prothymosin alpha)
- RAB27A (RAB27A, member RAS oncogene family)
- RARB (retinoic acid receptor beta)
- RETREG2 (reticulophagy regulator family member 2)
- RFPL2 (ret finger protein like 2)
- RIMS2 (regulating synaptic membrane exocytosis 2)
- SOX2 (SRY-box transcription factor 2)
- ST3GAL6 (ST3 beta-galactoside alpha-2,3-sialyltransferase 6)
- TAF1D (TATA-box binding protein associated factor, RNA polymerase I subunit D)
- TMEM258 (transmembrane protein 258)
- WDR26 (WD repeat domain 26)

Down-regulated or lower (63):
AHCYL2, ANKRA2, ANO10, APMAP, ARHGAP19, ARHGAP22, ARHGEF17, ASS1, ATG12, ATP2B2, ATXN10, BCL7A, CA5BP1, CD320, CD33, CDC14B, CDH17, CDKN2A, CLTB, CTSE, CYP2R1, DBH, DPP6, DTNA, ENPP1,
FAM120A, HLA-DOA, HLA-DRA, HNRNPL, ID4, IGFBP3, IGHM, IL6ST, KCNJ3, LHCGR, LOC100499177, LPGAT1, MACROH2A1, MLN, NFIB, NPRL3, NR0B1, NR0B2, OR10J1, PARM1, PIGF, PNLIPRP2, PRAF2, RAB11FIP2, RAI14,
RASA1, RBKS, SERPINA6, SRCAP, ST8SIA2, TBC1D1, TMEM230, WASHC3, ZNF783, ZNHIT2, ZSWIM1, ZWINT, ZXDB

Gene set: CPC006 A673 6H-sirolimus-10.0
